Gene set: Lipoic acid_C-33 A
Species: Homo sapiens
Database: Harmonizome dataset Tahoe Therapeutics Tahoe 100M Perturbation Atlas
Description: Lipoic acid perturbation in C-33 A cell line (Tahoe Therapeutics)
Set type: drug perturbation
Association: gene-drug perturbation associations by differential expression of gene following drug perturbation
Measurement: gene expression by RNA-seq

Increased expression (100):
ERO1A HSP90AA1 GAPDH HSP90B1 UBR5 KMT2C PABPC1 COL5A2 RBPJ HSP90AB1 P4HB EEF2 DST PCBP2 LDHA NUP58 PCM1 EEF1A1 ASH1L KMT2E PRKDC RERE AGAP1 HELZ RBFOX2
SYNE2 LRBA DNAJC5 NPM1 P4HA1 FXR1 SFPQ AKAP9 CABIN1 KDM6A PIAS2 SIK3 HNRNPR TOP2B BRWD1 ENO1 MACF1 JARID2 BBX PDIA6 HSPD1 MKI67 MLLT10 PDIA3 SERTAD2
APLP2 DYRK1A XPO1 KIF1B NFAT5 PDK3 HNRNPU ZCCHC7 TOP2A PHIP BNIP3L PFKFB4 KDM2A HSPA8 HNRNPC SOX5 GOLGA4 HELLS TTC3 TAOK1 GIGYF2 CACNB4 ATRN HSPA9 ZNF638
FAM168A ALKBH5 MYH10 HNRNPA2B1 TANC2 UBA6 DYNC1H1 KDM1A IGF2BP3 VPS13A RPL3 RCOR1 CENPF HUWE1 BRD2 PDE7A MBNL1 DENND1A SRRM2 YBX1 AUTS2 UBAP2 SRSF4 CNOT1 BNIP3

Decreased expression (100):
- RAD51B (RAD51 paralog B)
- SEMA3D (semaphorin 3D)
- STAT1 (signal transducer and activator of transcription 1)
- TENM3 (teneurin transmembrane protein 3)
- NPAS3 (neuronal PAS domain protein 3)
- ERBB4 (erb-b2 receptor tyrosine kinase 4)
- RPS24 (ribosomal protein S24)
- SOX4 (SRY-box transcription factor 4)
- PDE4D (phosphodiesterase 4D)
- TPT1 (tumor protein, translationally-controlled 1)
- NR5A2 (nuclear receptor subfamily 5 group A member 2)
- IFI6 (interferon alpha inducible protein 6)
- RPLP2 (ribosomal protein lateral stalk subunit P2)
- RPL35A (ribosomal protein L35a)
- RPS8 (ribosomal protein S8)
- GRID2 (glutamate ionotropic receptor delta type subunit 2)
- RPL19 (ribosomal protein L19)
- RPL36A (ribosomal protein L36a)
- RPL34 (ribosomal protein L34)
- EFNA5 (ephrin A5)
- RPS6 (ribosomal protein S6)
- HMGB1 (high mobility group box 1)
- RPLP1 (ribosomal protein lateral stalk subunit P1)
- RPL26 (ribosomal protein L26)
- RPS19 (ribosomal protein S19)
- CASK (calcium/calmodulin dependent serine protein kinase)
- CADM2 (cell adhesion molecule 2)
- TMSB10 (thymosin beta 10)
- RPL9 (ribosomal protein L9)
- SHROOM3 (shroom family member 3)
- GJA1 (gap junction protein alpha 1)
- RIGI (RNA sensor RIG-I)
- RAP1B (RAP1B, member of RAS oncogene family)
- RPL37A (ribosomal protein L37a)
- MYL12B (myosin light chain 12B)
- RPL12 (ribosomal protein L12)
- RPS27A (ribosomal protein S27a)
- SLF1 (SMC5/6 complex localization factor 1)
- RPS5 (ribosomal protein S5)
- ZNF33A (zinc finger protein 33A)
- ARL6IP1 (ARL6 interacting reticulophagy regulator 1)
- STAT3 (signal transducer and activator of transcription 3)
- PTMA (prothymosin alpha)
- MYL12A (myosin light chain 12A)
- ZNF217 (zinc finger protein 217)
- RBM25 (RNA binding motif protein 25)
- RPL23 (ribosomal protein L23)
- ACTG1 (actin gamma 1)
- SOX2 (SRY-box transcription factor 2)
- RPL11 (ribosomal protein L11)
- RPL31 (ribosomal protein L31)
- TPD52 (tumor protein D52)
- RPS28 (ribosomal protein S28)
- PNISR (PNN interacting serine and arginine rich protein)
- EGR1 (early growth response 1)
- ARB2A (ARB2 cotranscriptional regulator A)
- RPL37 (ribosomal protein L37)
- OSBPL10 (oxysterol binding protein like 10)
- CTNNA3 (catenin alpha 3)
- HLA-B (major histocompatibility complex, class I, B)
- NR2F1 (nuclear receptor subfamily 2 group F member 1)
- DDX5 (DEAD-box helicase 5)
- TMEM41B (transmembrane protein 41B)
- RPL38 (ribosomal protein L38)
- RPS23 (ribosomal protein S23)
- ZNFX1 (zinc finger NFX1-type containing 1)
- RPS16 (ribosomal protein S16)
- MAP3K14 (mitogen-activated protein kinase kinase kinase 14)
- TNPO1 (transportin 1)
- RPL4 (ribosomal protein L4)
- NFE2L2 (NFE2 like bZIP transcription factor 2)
- HLA-C (major histocompatibility complex, class I, C)
- RPS29 (ribosomal protein S29)
- PARP14 (poly(ADP-ribose) polymerase family member 14)
- DNAH14 (dynein axonemal heavy chain 14)
- SLIT2 (slit guidance ligand 2)
- RPL5 (ribosomal protein L5)
- LOC112694756 (uncharaterized LOC112694756)
- RPL13A (ribosomal protein L13a)
- HELZ2 (helicase with zinc finger 2)
- RPS11 (ribosomal protein S11)
- SEPTIN10 (septin 10)
- DDX18 (DEAD-box helicase 18)
- RPL7A (ribosomal protein L7a)
- RPS21 (ribosomal protein S21)
- EXT1 (exostosin glycosyltransferase 1)
- SLC25A36 (solute carrier family 25 member 36)
- DLGAP1 (DLG associated protein 1)
- MATR3 (matrin 3)
- RPL27A (ribosomal protein L27a)
- HHIP (hedgehog interacting protein)
- RPL32 (ribosomal protein L32)
- ESF1 (ESF1 nucleolar pre-rRNA processing protein)
- NT5C2 (5'-nucleotidase, cytosolic II)
- ATXN10 (ataxin 10)
- MCTP1 (multiple C2 and transmembrane domain containing 1)
- TXNL1 (thioredoxin like 1)
- COL11A1 (collagen type XI alpha 1 chain)
- ATP5F1E (ATP synthase F1 subunit epsilon)
- BTG3 (BTG anti-proliferation factor 3)
